Organism: Homo sapiens
Source: Harmonizome dataset CM4AI KOLF21J CRISPRi Gene Perturbation Atlas
Set type: gene perturbation
Association: gene-gene perturbation associations by differential expression of gene A following perturbation of gene B
Measurement: gene expression by RNA-seq

Increased expression (210):
SYCP2 FOXA2 KCNJ4 XCL2 GPR20 SLC39A4 NRROS CXCL2 F7 CACNG1 POPDC1 CABP4 IGFL3 CFHR3 HMGCLL1 ZACN FGF21 SLC6A4 SLC6A1 SLC5A8 ZNF492 ADGRE3 ZNF556 RPL3L OIT3
DDX53 MASTL FAM81B GRM6 RBP4 KRTAP13-4 CD34 LKAAEAR1 CHRNB4 GYS1 HMX1 FSCN2 KCNE1 CD69 ACVRL1 RIMBP3C TMEM121 TMCO5A B3GNT8 CLEC14A C5orf46 SECTM1 SAXO5 AJM1 GPRASP3
GUCY1A1 CCN3 ERVW-1 SPATS1 GBP3 SPMIP1 NFASC RTL5 VXN ERFE CIMAP1D ZNF593OS ACP7 TUBB8B UBE2L5 TEX13C CATSPERZ TERB1 ELOA2 CXCL13 SPI1 ZCCHC13 DMBX1 CCDC13 TMIE
PCDHB10 TLE6 IL15RA PCDHA6 CAPN14 HSPB6 FAM186A GJD2 RSPH4A GC UGT2B7 COL13A1 ZG16B VCX3B PGA4 GTSF1 ATP2B3 GABRB2 ENTPD8 FSHR LCT SLC13A1 IGFBP1 CH25H OCM
AKR1B10 ITGBL1 IL17REL ITGB3 KRT3 CRYBA1 CASS4 PAG1 CMTM5 CHRFAM7A ANKRD55 GP5 IGF2 RSPH10B CDH10 APBB1IP MCCD1 CALHM3 WFDC1 KLF2 TEKT1 RGCC KLK12 CYP2A6 CLRN1
AQP7 EGR2 SPANXD GPR12 CERKL ACSM1 DMRT1 TBC1D28 LY6G5C CCNO MBD3L3 CLDN34 TTC36 FRMPD1 TGM2 IL33 TTC24 SLC17A6 CLNK BTG4 OR51I2 FCER1G GOLGA8R GSDMA GALNT9
GPR149 ADAP1 GPR62 ABCA10 MAEL PLGLB1 MST1 CTSE FGF10 CA5A CD27 KCNJ16 OR14A16 LAMP5 RGS8 ADM2 CD80 CSF1R SNTN GPBAR1 YPEL1 H3C12 GJD3 ST3GAL3 ZNF311
ZNF551 RASL10A ADNP2 H3-7 ARL5A HNRNPM PRCP NPNT RTN4RL2 OR2A1 CGRRF1 DRC3 CCDC196 DPH3 HSPA2 ATP5MC3 PTS ZNF408 PIF1 EPM2A ZNF169 STRAP MICA IGF2BP1 SIRT1
IL17C TRHDE ZNF154 KCNE3 COQ5 HTR2C PKD1L2 MT1E GATB TMEM135

Decreased expression (96):
MDFIC2, ERP44, MTHFR, PLK5, LONRF2, FAM216B, STK31, TPPP, RNF32, ZNF263, ATAD3C, CASP9, FXYD3, POPDC2, FSCN3, TNFSF13, NOD2, SGF29, RDH5, TMEM179, MIB1, MRPL2, ZNF98, PIGZ, NDRG1,
GJA9, PTX3, CX3CL1, BTLA, ECEL1, DNAH7, CHRNA3, FRS2, KEL, VWF, CTSF, AZIN2, TCTN2, HHIPL1, PPHLN1, KCNJ10, CXCR2, UBIAD1, CT55, TMPRSS7, EPN3, C11orf52, INHBA, CMTM1, SPACDR,
CAPN6, ZNF222, PLA2G10, ASAP2, CYB5R4, ABHD14A, CHMP1A, TRIOBP, TTPAL, SHISA4, NCAPH, FAM13C, VMAC, ITGA4, NOP2, ANKRD30BL, DELE1, IFT88, C17orf100, C13orf42, SYNJ1, PBXIP1, PDGFD, AP1G2, CNN1,
SELENOP, HDAC4, CNRIP1, IQCE, RGPD8, PDE6G, TENM2, MAP7, TRAF7, ZNF324, CAPN1, PON2, PIKFYVE, GPR183, AKAP5, PF4, DPP6, TRABD, DDX39B, EHD2, ZNG1A

Gene set: DHRS3
dehydrogenase/reductase (SDR family) member 3. Short-chain dehydrogenases/reductases (SDRs), such as DHRS3, catalyze the oxidation/reduction of a wide range of substrates, including retinoids and steroids (Haeseleer and Palczewski, 2000 [PubMed 10800688]).[supplied by OMIM, Jun 2009] (NCBI Entrez Gene Database, 9249)
